# CASP10

Organism: Homo sapiens
Source: Harmonizome dataset LINCS L1000 CMAP CRISPR Knockout Consensus Signatures
Set type: gene perturbation
Association: gene-gene associations by differential expression of gene A following perturbation of gene B
Measurement: gene expression by L1000 assay

caspase 10, apoptosis-related cysteine peptidase. This gene encodes a protein which is a member of the cysteine-aspartic acid protease (caspase) family. Sequential activation of caspases plays a central role in the execution-phase of cell apoptosis. Caspases exist as inactive proenzymes which undergo proteolytic processing at conserved aspartic residues to produce two subunits, large and small, that dimerize to form the active enzyme. This protein cleaves and activates caspases 3 and 7, and the protein itself is processed by caspase 8. Mutations in this gene are associated with type IIA autoimmune lymphoproliferative syndrome, non-Hodgkin lymphoma and gastric cancer. Alternatively spliced transcript variants encoding different isoforms have been described for this gene. [provided by RefSeq, Apr 2011] (NCBI Entrez Gene Database, 843)

Increased expression (250):
CHAC1, CXCL8, ATF3, GATA6, PLAAT3, XIC, IRS2, NR4A2, ASS1, CXCL2, RGS4, VNN1, TFF3, TFF1, TFPI2, DSP, G0S2, F2RL1, EGR1, HERPUD1, PAN2, KLF6, HBEGF, PLK2, DKK1,
CCN2, GCH1, HAL, ZFPM2, NR4A1, CFD, ADGRG2, CCNA2, EXT1, EDN1, TUBB6, AKAP12, ZFAND5, S100A10, NELL2, IFI27, IER5, CD55, ANXA6, KLF4, DEFB1, SCGB2A1, THBS2, ACTA2, ASNS,
CA12, MSLN, GULP1, PAPSS2, MUC5B, SCGB2A2, SLC12A2, PEG3, ABLIM1, CDKN1A, CA2, GSTM3, KLK10, ZNF331, CLEC11A, GALNT6, MYO6, NAV3, SPINK1, DDIT3, GDPD5, AHNAK, AOPEP, EIF5, FEZ1,
TNFAIP3, KLF11, MCM2, STC2, LRRC32, AMOTL2, WARS1, GOLGA8A, SFRP4, GRB14, SERPINB2, TPK1, VAV3, INHBA, EGR3, ST6GALNAC2, SLC19A2, PRSS3, MORC4, MAP1LC3B, LAMA2, CYBA, INAVA, TNFRSF10B, TNNC1,
HOXB7, SEL1L3, EGR2, SLC25A24, IFRD1, HEBP2, CNTN1, RGS2, CAPN2, FBLN5, CALML5, HSPA6, SERPINB5, MUC4, ZFP36, MIR22HG, NOTCH2NLA, TIPARP, THBS1, LMCD1, CRYBG3, PYCARD, SLC7A7, TUFT1, IKBKE,
CCDC68, FGFR1, BTG3, DDX3X, IL33R, ARCN1, XBP1, IL6, CTH, U2AF1, CXCL1, SYBU, TSC22D2, RAN, ALDH1A2, EMX2, CEMIP, FBXW7, RAB11FIP1, PMM2, PTGIS, CD200, NOLC1, RABGGTB, STAT4,
NRCAM, ARID4A, CCNA1, MYRF, ATF4, EPB41L4B, GOT1, ZBTB20, OSR2, SCGB1D2, PFKL, PLAUR, ABHD6, RNPS1, GALNT12, CRIP1, SMC1A, TFRC, HOXB6, PKP2, RARRES2, PEG10, EIF1, GARS1, TM4SF4,
ENPP1, ABCA8, EPHA2, C3orf52, UBE3C, TNFSF9, PELI1, SULT1A1, CLDND1, PTGER3, PSG5, SULF1, PXDN, CYB5R2, LSM5, ANO1, BAG3, PRPF4, NDRG4, FUT1, STXBP2, ANXA2P2, SAV1, FBXL12, KLF2,
SHTN1, LIF, ANKRD1, ARHGEF28, SEMA3B, AACS, CALB1, CAV2, DNMBP, KLF10, MCL1, SLC3A2, MSX1, VCAN, SMAD3, HOXC6, HSPA1A, MYO1B, CNOT4, UFM1, GUCY2C, CLCN4, ACVR1B, POLG2, DKK2,
ABCA5, UBR4, COX7A1, WT1, SVEP1, WNT2, ASPA, RUFY3, PTPN3, WASHC4, ARSL, MVP, OAZ1, CRYAB, MARCO, DNAJB4, SLC7A5, ATP9A, SCG5, AKR1B10, KCTD12, CXCL3, CES1, MEAK7, ARL14

Decreased expression (249):
SELENOP LTF CSGALNACT1 CLU ANPEP SSBP2 CXCL14 SDC2 AKR1C3 CCNB2 TRIB2 TXNDC9 TNFSF10 AQP1 CEACAM1 CP IDO1 TNC ST6GAL1 PSME1 XPO7 NME4 CD9 RPS4Y1 RAB13
EIF1AY DLK1 ACP3 STK26 SLC5A6 MAFB NSDHL IGFBP5 SLC22A4 AMD1 GRB7 IDH2 ACSL3 A2M LOXL1 PLPP3 IRF2 KANK2 SPARCL1 CETN2 LPAR6 SPARC TMT1A GLUL MSMB
SUV39H1 PGAP3 APOBEC3G SLC14A1 SERPINA1 CSTA MICALL1 COCH MMP9 PAX5 SLC15A2 CHI3L1 CDK19 KDM5D HNMT LUM FOXO4 LMO3 C1R GPNMB COLEC12 ZNF395 NR2F1 PLTP ABCC4
CNN3 TFPI PRKD3 CCL19 LRRC17 PHGDH DIO2 CEACAM8 CHST2 COL4A5 MPZL2 CD177 TSPAN4 PCOLCE2 CREG1 SCGB1A1 ARHGDIB SFRP1 IFITM1 SH3BGRL SCARA3 CYTL1 CPM CFB NPY
KLK3 SPP1 KAT2B SEMA4C BCHE LBR MLLT11 DEPTOR MT1E MYO1C RTN2 LY6E ACP5 GALNT14 FUCA1 IRAK1 TCEAL1 ZBTB16 CNP SPRY1 TACSTD2 KCNK3 KRAS OBSL1 COPS7A
DES RSAD2 ANGPT1 OSMR KLK2 S100B S100A4 TRPS1 KCNJ15 RPA3 CST7 OGFOD3 SLC38A6 OLFM1 S100A2 VCAM1 COL18A1 DLGAP5 SDC3 PDE8B GPD1L KLHL9 CD59 CD58 CCL2
CRYBG1 ITGB6 MMP8 PSMD10 PLAU AKR1C1 CXCL13 UGP2 S100A9 IFI6 PPP1R3C STAG2 SEMA3C BMI1 NPL NTRK2 GBP1 KCNJ16 MAL WWTR1 SIX1 MGAT4A PEX3 KRT5 SC5D
CLIC3 SLC19A1 GCAT DEFA4 BCAT2 CHI3L2 SNX10 BASP1 TGFB1 NF2 HS3ST3A1 NUP62 CALR PRRX1 TLE5 KLF1 KCNN4 LIPT1 BTK CUX2 TBL1XR1 S100A8 APOA2 SPOP TBC1D16
RERE NRN1 CYBRD1 COX7B TAPBP TTC9 CHN1 NAV2 NUCB2 MARCKSL1 INSIG2 ADA PRR5 C1QA IGLL1 ARG2 IFIT1 P2RX5 FBN2 SLCO2B1 PFN1 PAK1IP1 SMS ASCL1 G6PD
SERPINE2 ORC4 MMP1 MED21 SFN LDLRAD4 ALAS2 ZNF652 SOCS1 PQBP1 TDO2 PLAAT4 FGFR3 SLC44A4 COL4A2 RPS5 MNAT1 TOMM22 HBZ PKM RBPMS CEBPA WBP2 SMYD3

Link: https://ncbi.nlm.nih.gov/gene/843
